Set: e2f2 21245101 mmtv-myc lof mouse gpl8321 gds4094
Species: Mus musculus
Database: Enrichr library TF-LOF Expression from GEO
Study: GDS4094
Set type: genes differentially expressed after knockdown, knockout, mutation or overexpression of the named gene
Resource: http://www.ncbi.nlm.nih.gov/geo/

Up-regulated or higher (129):
1110004F10Rik, 1422383_AT, 1452452_AT, 1810019N24Rik, 4833420G17Rik, Dcc, Acbd6, Adam28, AI558108, Aldh1l1, Arid5b, AU040096, BB452423, BC016247, C79246, Cacng5, Capzb, Cask, Cblc, Ccnb1, Cd164, Ceacam1, Ceacam2, Chmp1b2, Cldn3,
Clic4, Cmtr1, Cntn4, Cntnap2, Coq10a, Coq7, Cutc, Cyp21a1, Cyp2c29, D7Ertd59e, Dazap2, Dcaf13, Ddx1, Ddx49, Eftud2, Eif3c, Eloa, Eny2, Ercc4, Eya4, Faf1, Fam50b, Fuca1, Fzd6, Fzr1,
Gdi2, Gfra2, GM2397, Grhl2, Grk6, Gtpbp1, Gucy1a1, Hmgn1, Hmgn2-ps1, Hscb, Htr3a, Igf2bp3, Il12a, Ilf3, Insl6, Ints12, Kcnc3, Klf13, Klf3, Kpna3, Krtap1-5, Krtap6-1, LOC100504708, Map3k4, Mastl,
Med1, Metap2, Mrgpra3, Mt2, Mul1, Mutyh, Ncam2, Nedd8, Nmur1, Ntng1, Ocln, Ovol1, Pdik1l, Pdxk, Pfkfb3, Pink1, Plekhf2, Plk1, Pnpla2, Polr1d, Prss32, Psg17, Psma5, Psma6, Psmb8,
Psmd6, Ptpn4, Rapgef4, Rnf2, Runx2, Sgo1, Slc25a30, Slc35a5, Socs4, Spns1, Spp2, Stil, Svs5, Syt7, Tbrg1, Tceanc2, Thoc6, Timd2, Trat1, Trim16, Trim21, Tubb2a-ps2, Tubb5, Txndc8, U2af1l4,
Uck2, Usp9y, Ywhaq, Zfp706

Down-regulated or lower (192):
Padi4, Nfic, Cdc37l1, Mrps9, Exoc4, Galnt4, Tyk2, Mtpn, Zgpat, Cdc50a, Zfp746, Phf21a, Mbd4, Rnf103, Rcan1, Ppp3ca, Dusp11, Paxbp1, Kdelr1, Ppp4r2, Lhx2, Crebbp, Atp6v1e1, Sema7a, Enpp3,
Rev1, Hdac6, Ptprn, Reep3, Luc7l2, Sumf1, Mdfi, Gpr85, Tnfrsf1a, Wasl, Sec61a1, Stim1, Pon2, Lmbr1, Gsdme, Herc2, Slc25a29, Tmem168, Ncdn, Aak1, Slc27a4, Mtap, Miga2, B3galnt2, Arhgap35,
Ankib1, Mxd4, Rad52, AA675344, Caprin2, Golt1b, Pomk, Lrrc20, Pigf, Entr1, Krtap3-1, Celf4, Banp, 1600012H06Rik, Fam76a, Mfn1, Tulp4, Brwd1, Baz2a, Pithd1, Tor4a, Tor1b, Grcc10, Cxxc5, Ak1,
Mbd6, Lrpap1, Son, Pofut2, Sdc3, BC005624, Capg, Dennd11, Bicdl1, 1439200_X_AT, Rem1, Gcc1, Edem1, Klrc1, Selenon, Pitpnm1, Fbxo25, Acer2, Tnfrsf21, Anxa4, Top1, Wnk1, Mob1a, Tpra1, Tada3,
Atxn2, Pfdn5, Cnot4, Rfx5, Ggct, Emc3, Ggcx, Fgfr1op2, Nrf1, Csgalnact2, Nckipsd, Abhd8, Vps39, Gm8615, Gmcl1, Washc2, Creb3l2, Luzp1, Mlec, Srrm1, Ei24, Evpl, Slc35b4, Gbf1, Sec16a,
Calu, Eogt, Arf5, Rhobtb2, Atp5mc2, Med22, Hip1, Akap8l, Smim30, Erc1, Pafah2, Rpia, Mdfic, Capn15, Nrk, Aldh4a1, Prpf4b, Fam193b, Arhgef40, Nell2, BB175647, Elob, Notch4, Tmem150a, Dhx57,
Gja4, Dnajc1, Paf1, Chd7, Rab7, Fbln2, Kcnq2, MGC7817, Akr1b10, Nherf2, Gramd1a, Mkln1, Rpl35, Tm2d2, Ints6, Stmp1, Irf3, Ifng, Metap1d, Tgoln1, Dmtf1, Spg7, Zfhx3, Pnpla6, Gon4l,
Atp9a, Gdi1, Rab40c, Slc35e1, Iqsec1, Dctn1, Itpr2, Srgap3, Ywhab, Lamtor3, Il17ra, Limk1, Tmem129, Tle2, Chd4, Ncor2, Ubr1
